# PT-630

Organism: Homo sapiens
Source: Enrichr library LINCS L1000 Chem Pert Consensus Sigs
Set type: genes differentially expressed after treatment with a drug or compound
Resource: https://maayanlab.cloud/sigcom-lincs/#/Download

Up-regulated or higher (247):
ABCG2, ADD3, AGT, AIMP1, AK4, AKAP1, AKIRIN1, ALDH1A1, ALDH5A1, ANO1, ARL6IP1, ARMC1, ASPH, ATP5MC3, ATP5PD, AURKA, BAG2, BAZ1A, BIRC5, BMPR1A, BUB1, C7, CA2, CASP2, CBR3,
CCDC86, CCNA2, CCNB1, CCNB2, CCND1, CCNE2, CCNF, CD200, CDC20, CDC25A, CDC42EP4, CDCA4, CDH2, CDKN2C, CDKN3, CENPU, CENPX, CEP55, CFI, CLDN8, CLIC2, CRIP1, CRIP2, CRK, CTSC,
CUTC, CXCL12, CYBA, DDX21, DDX42, DHRS11, DKK1, DLGAP5, DNAJA3, DTL, ECHS1, EEF1E1, EGR3, EIF2S3, EIF5A, ENPP2, EXOSC4, FABP1, FABP5, FASTKD5, FERMT1, FGF13, FGL2, FHL1, GINS2,
GLUD1, GLUD2, GPRASP1, GPX2, GREB1, HAT1, HBB, HELLS, HEPH, HHEX, HLF, HMGA2, HMMR, HNMT, HNRNPF, HNRNPU, HPRT1, HSPA14, HSPA8, ID4, IGF1, IGFBP5, IL33, IMP3, ISG15,
ITGA6, ITSN1, JPT1, KIF18B, KIF20A, KPNA2, LBR, LGALS1, LGALS3BP, LMNB1, LMO2, LSM6, LYRM2, LYZ, MAD2L1, MATN2, MCM10, MRPL15, MRPL16, MRPL42, MRPL58, MRPS12, MRPS28, MRPS7, MRTO4,
MSH2, MSMB, MYBL1, MYBPC1, MYLK, NAA15, NAAA, NCAM1, NDN, NEK2, NOL11, NOP16, NPY1R, NQO1, NR2F1, NR2F2, NUBPL, NUDT4, NUP37, NUP85, NUSAP1, OAT, OGFOD1, OGN, OIP5,
PAK1IP1, PBK, PDLIM3, PDSS1, PEG3, PEX3, PHLDA1, PIMREG, PLK1, PLN, PNMA1, POLE2, POLE3, POLG2, POLR2K, POLR3K, POP5, PPP2R3C, PRKACB, PRMT1, PSMD11, PSMD6, PSRC1, PTCH1, PTPRN2,
PUF60, RAD54B, RAN, RANBP1, RBBP4, RBM3, RBP1, REV1, RFC3, RFWD3, RHOBTB3, RMI1, RPP40, RRM2, RRS1, RUFY3, SACS, SCRG1, SELENOT, SELENOW, SERINC5, SFPQ, SFRP4, SHQ1, SLC15A2,
SLC26A3, SLC3A1, SLC4A4, SLF2, SNRPE, SNRPF, SOBP, SORBS1, SPAG16, SPARCL1, SRRM1, SRSF1, SRSF3, SSBP1, SUB1, TBL1XR1, TCF21, TCTN3, TEX10, TF, THBS1, TMEM70, TMPO, TMSB15A, TOP2A,
TOX3, TRA2A, TRIB2, TRIM14, TSPAN7, TUBB4B, TUBB6, TXNDC9, UBE2G2, UBE2N, UGT2B28, UMPS, VAMP8, VBP1, WNT5A, WT1, WWTR1, XPO7, ZEB1, ZNF207, ZNF518A, ZWINT

Down-regulated or lower (245):
AAMDC, ABCG1, ABHD4, ABL1, ADIPOR2, AGAP1, AHNAK2, ALDH3A2, ALOX5, ANK3, APOL2, ARAP1, AREG, ARHGEF2, ARL4C, ASNS, ATF3, ATF4, ATP11B, ATP1A1, AUTS2, B4GALT5, BASP1, BHLHE40, BIRC7,
BNIP3, BTG1, C2, CA12, CACNA2D2, CAST, CBLB, CBS, CD55, CDK19, CDKN1A, CEBPD, CERS2, CFB, CHAC1, CIAO3, CLDN4, CLEC2B, CLIC5, COL9A2, COMP, COMT, CPNE1, CRABP2, CRELD2,
CRISPLD2, CSF1, CTH, CTSF, CUL7, CXCL8, CYFIP2, DDIT3, DDIT4, DDX3Y, DHCR24, DHCR7, DNAJB2, DNAJB9, DOCK9, DRAM1, DSG3, DUSP4, EDEM1, EFNA1, EIF2AK3, EIF3L, ELOVL5, FADS1, FBN2,
FCGRT, FLOT1, FOSL2, FOXO3, FOXO4, FPR1, FXR1, GAB2, GABARAPL1, GADD45A, GALNT11, GAS6, GBP2, GCH1, GFPT1, GLS2, GLUL, GNAS, GRB10, GRN, HBP1, HDAC5, HDLBP, HERPUD1, HLA-DPA1,
HLA-DPB1, HLA-DQA1, HMGCR, HMGCS1, HMOX1, HPSE, HSPA6, HTATIP2, HYOU1, IDI1, IER3, IFRD1, IGF1R, IGF2R, IL2RB, INHBA, INPPL1, INSIG1, IRS2, ITGAM, ITPR3, ITSN2, KCNAB2, KCNJ15, KDM5D,
KIF1C, KLHL24, KRT14, KRT15, KRT16, KRT17, KRT18, KRT5, KRT81, LAMB2, LAMP3, LARP6, LRRC15, LTB, MAGEA3, MAGEA6, MICAL1, MICALL1, MLPH, MMP14, MMP9, MSMO1, MYH14, MYO1B, MYO6,
NAMPT, NAV2, NDRG1, NEBL, NEU1, NFIL3, NNMT, NOP53, NPC1, NUPR1, OPN3, PACSIN2, PCK2, PCOLCE, PDZD2, PER1, PHGDH, PI3, PKP1, PLD3, PLEKHM1, PLXNA1, PLXNB2, PMAIP1, PNMA2,
PPL, PRUNE2, PSMD2, PTGES, PTGS2, RABAC1, RALA, RBCK1, RGCC, RORA, RPS6KA2, S100A14, S100A2, S100A8, S100A9, SCD, SDS, SEL1L3, SERPINB2, SERPINH1, SESN1, SFTPD, SIDT2, SIK1, SLC12A7,
SLC2A3, SLC2A6, SLC39A8, SLC75A1, SLC7A5, SLC7A7, SLC7A8, SLCO3A1, SLCO4A1, SLPI, SORBS2, SPP1, SPRR2B, SREBF2, STAB1, STC2, SYBU, TENM3, TES, TFPI2, TGFB3, TIMP2, TMEM176A, TMEM41B, TMEM45A,
TNFAIP3, TNFAIP6, TNFRSF10B, TOM1, TP53BP2, TPP1, TRIB3, TRIM29, TRIP6, TSC22D3, TSKU, TYMP, UPP1, VEGFA, VTCN1, WDTC1, WIPI1, XBP1, ZBTB16, ZNF395
